Organism: Mus musculus
Source: Enrichr library HDSigDB Mouse 2021
Set type: gene signatures collected for Huntington's disease research
Resource: https://www.hdinhd.org/

Genes (23):
Wdr75, Gfap, Syncrip, Stat3, Pter, Tap2, Alpk2, Ssr4, Wwox, Bub1b, Nes, Aldoc, Sostdc1, Ttyh2, C1ql3, Atp6v1d, Trdn, Glo1, Clpb, Abca1, Csf3, Dnajc15, Elovl2

Set: Genes Up-Regulated In Expression In Retina Of 9 Wk R6/2 HD Mice GSE3634
Study: GSE3634
